Gene set: CPC002 VCAP 24H-deoxycorticosterone-10.0
Species: Homo sapiens
Database: Enrichr library LINCS L1000 Chem Pert
Set type: genes differentially expressed after treatment with a drug or compound
Resource: https://clue.io/

Up-regulated or higher (58):
AASS, ABCC3, ACOX1, ALDH1L1, APOF, BICD2, CA14, CAD, CAPN10, CAPRIN1, CBLB, CLEC16A, CTNNAL1, DCLK1, DTNA, DYNLL1, EPHX2, ETHE1, FGF18, GATA3, GJB3, GOLT1B, HACL2, HAVCR1, IFNA14,
IKBKB, INPP5D, IQGAP1, IRS4, ITGB3BP, JAG2, KDM4A, KRT5, LGR4, MACO1, MAPKBP1, MEAK7, MFNG, NR0B2, NR4A3, NRP1, NRXN2, PARP2, PPIA, PPP2R5B, PPP2R5C, PRR16, PTMA, RELB, SFI1,
SFN, SLC30A3, SLCO5A1, TAX1BP1, THAP9, TNFRSF11B, ZNF646, ZWILCH

Down-regulated or lower (54):
IGL, COL8A1, GDPD5, IDH2, ATG3, APC2, BTC, PSME2, CLDN18, CRB1, CACNB1, MAP3K4, NALF2, ESS2, OGT, APOC1, APOD, ANXA7, DAXX, APOC4, AURKA, BNC2, APOA1, ATP6V1C1, FOXG1,
ADAMTS7, HNRNPH2, ATP9A, ABCA5, PLXND1, IDH1, CALY, CDC14B, BRCA2, AFF1, ASGR2, HSPA13, CUL4B, C6orf62, ANXA11, EGFR, KCNK7, CD47, CALU, CLASP2, CFLAR, PIP4K2B, LYRM1, ALDH18A1, OPLAH,
DHRS2, ARPP19, ENPP1, ITCH
